# LJP005 A549 24H-mitoxantrone-1.11

Organism: Homo sapiens
Source: Enrichr library LINCS L1000 Chem Pert
Set type: genes differentially expressed after treatment with a drug or compound
Resource: https://clue.io/

Up-regulated or higher (117):
ADAMTS5, DSP, MAFF, TBX3, NCF2, FOSL2, H2AC6, RUNX1T1, CXCL13, ANKRA2, MAN2B1, MCL1, IFI27, RALGDS, SELENOP, RAMP1, TAP1, PERP, F13A1, DUSP2, S100A2, STAB1, COL7A1, PHF1, N4BP2L2,
RBKS, TXNIP, BCL10, HOXA5, CLGN, PI3, DUSP7, PIK3C2B, SOCS2, KRT5, ZMAT3, ABCG1, BLCAP, SESN1, ZNF331, KRT16, F8, JUNB, IDO1, GAS6, KRT6A, CES2, GADD45A, OASL, CCL5,
DYRK3, PODXL, IER5, CDKN1A, TRIM22, GATA2, STAT3, GSTM3, KRT6B, SNAI2, SPATA20, CCDC90B, IFITM1, SLFN12, HLA-C, GSTT1, ALDH5A1, INPP1, KLF4, SUPT7L, CALCRL, KRT17, KRT14, GSDME, BTG2,
MXI1, TENT5A, DUSP6, MIR22HG, SCPEP1, PMAIP1, PPP1R13L, TIGAR, FZD6, GAA, CD52, CADM1, CCDC92, FOSB, MAGED2, TP53I3, CST3, TP63, MICALL1, TNFRSF10B, GSN, ITGA3, ATF3, XIST, DUSP14,
SOCS1, VDR, POSTN, SDC4, CCNG2, CD36, BTBD3, EFNB2, FAS, HLA-DQA1, FDXR, KIZ, FOSL1, SFN, MAF, CFB, PLCB3

Down-regulated or lower (183):
ABCC4, ADAM10, ADD3, AEBP1, AKAP12, AKR1C2, ALOX5, ANP32E, ANXA1, APOD, ARHGEF10, ASPM, ATAD2, AURKA, AURKB, BIRC5, BLM, BRCA1, BUB1, CAST, CBX5, CCNA2, CCNB2, CDC20, CDC25A,
CDC6, CDC7, CDCA3, CDK1, CDKN3, CEACAM6, CENPA, CENPE, CENPF, CENPN, CENPU, CEP55, CHEK1, CIT, CKS1B, COL5A2, COL9A3, CP, CRISP3, CRYM, CYBA, CYP1B1, DCN, DHFR, DKK1,
DLGAP5, DSCC1, DTL, DUT, ECT2, ELANE, ENOSF1, ESPL1, EXO1, FABP5, FABP7, FANCI, FBXO5, FEN1, FGFR3, FOXM1, FXYD2, GARS1, GATM, GINS1, GINS2, GNE, GTSE1, HAT1, HBB,
HELLS, HJURP, HMMR, HPRT1, IGF2BP3, IGFBP4, INAVA, KIF11, KIF14, KIF15, KIF18B, KIF23, KNTC1, LAMC1, LAMP5, LBR, LCN2, LTF, MAD2L1, MCM10, MCM2, MCM3, MCM4, MCM5, MCM6,
MCM7, MELK, MGLL, MID1, MKI67, MTHFD1, MUC5B, MYBL2, MYO10, NCAPG, NCAPG2, NCAPH, NCOA3, NDC80, NEIL3, NETO2, NME4, NPTX2, NQO1, NR2F2, NTRK2, NUSAP1, PAPSS2, PBK, PCDH9,
PCLAF, PDE4B, PGD, PHGDH, PHTF2, PLIN2, PLK1, PLK4, POLD2, POLE2, PPARG, PRC1, PRIM1, PROM1, PSD3, PYCR1, RACGAP1, RAD51, RAD51AP1, RAD54B, RBM3, RFC2, RFC3, RHOBTB3, RRM2,
S100A12, S100P, SHCBP1, SLC7A11, SMC4, SNAP25, SPC25, SPTBN1, STEAP1, STIL, STMN1, SYT1, TACC3, TBC1D8, TCL1A, TCN1, TIMELESS, TK1, TMEM97, TOP2A, TPX2, TTK, TUBB, TYMS, UBE2C,
UCHL1, VCAM1, VCAN, VRK1, YKT6, YWHAH, ZFP36L1, ZWINT
